Organism: Mus musculus
Source: Enrichr library HDSigDB Mouse 2021
Set type: gene signatures collected for Huntington's disease research
Resource: https://www.hdinhd.org/

Genes (13):
- Cartpt (CART prepropeptide)
- Chrna2 (cholinergic receptor nicotinic alpha 2 subunit)
- Gfra2 (glial cell line derived neurotrophic factor family receptor alpha 2)
- Glra3 (glycine receptor, alpha 3 subunit)
- Grm3 (glutamate receptor, metabotropic 3)
- Il1rapl2 (interleukin 1 receptor accessory protein-like 2)
- Kit (Kit proto-oncogene receptor tyrosine kinase)
- Myh1 (myosin, heavy polypeptide 1, skeletal muscle, adult)
- Myh13 (myosin, heavy polypeptide 13, skeletal muscle)
- Myh4 (myosin, heavy polypeptide 4, skeletal muscle)
- Nr2f2 (nuclear receptor subfamily 2, group F, member 2)
- Plpp4 (phospholipid phosphatase 4)
- Tnni3k (TNNI3 interacting kinase)

Set: Markers Present In Sst Myh8 GABAergic Neurons PMID26727548
Study: PMID:26727548
